BRD-K22875065
Homo sapiens, Harmonizome dataset LINCS L1000 CMAP Chemical Perturbation Consensus Signatures

Set type: small molecule perturbation
Association: gene-small molecule associations by differential expression of gene following small molecule perturbation
Measurement: gene expression by L1000 assay

Increased expression (282):
KRT12, LAMA3, PJA1, RAN, TRH, TMC7, CMA1, AIPL1, GABRR1, KCNK3, SHB, MTERF3, ZNF132, TBXA2R, BDKRB1, OR2B2, SRR, TMEM165, TRAPPC13, SLC30A10, KCNB2, BPNT1, TMA16, THBS1, GREM2,
EPCAM, IL1A, PKD1L1-AS1, KRT37, EIF4E, CPB1, ATF1, NME8, HECW1, WNT11, DYM, ANXA9, VGLL1, F8, TAF1B, KRT34, TNNI3K, PLAGL1, KCNK2, ALDH1A3, VEGFA, MSH4, RRP15, FILIP1L, RS1,
MAPK13, CYP17A1, CCL2, OR3A2, C17orf75, MAP4K5, SCN9A, FGF3, TDG, UXS1, YWHAZ, PSPH, ABCA8, TAS2R16, ZNF493, CAPZA1, SPOCK3, UTS2, AGBL3, CYP26B1, SLC25A32, DDX52, GPALPP1, PHF14, SCN11A,
MUC1, CILK1, YIPF4, PLEKHA2, ANKRD53, PLA2G1B, ADAMTSL2, NGFR, PLSCR2, RNF32, B3GALT2, DMC1, NABP1, EFNB1, CADPS, CAMSAP2, GRM7, MROH7, ARTN, CDH11, NPY2R, EPO, MTMR8, ZBED2, USP46,
TMEM208, MRPS10, RASAL2, FBXO22, KNL1, GCNT4, TUBA3D, EIF5A2, ELAVL2, GFOD1, ZNF804A, ATP5PB, MOB1A, SEH1L, CENPQ, PSMD7, THNSL1, SLPI, ZSCAN9, SCN5A, BCAP29, MMP19, GDAP2, FUT1, TRO,
ANKRD1, CCNJL, ZNF362, ESRRB, PAX4, ATXN3L, ARSJ, SOCS5, C7, CRISP2, FZD1, AFAP1, CETN3, PDHA2, ATRAID, WDR3, RNF17, ST3GAL1, TMEM14A, SLC6A11, TAF13, STK32B, PIWIL2, UPK3B, NCR1,
TRA2B, STRN3, FGF20, FRAS1, KRT19, DKK1, RBPJL, RARS2, ARL15, IMPG1, ZNF23, EVA1B, AP4S1, HNRNPH3, RPP40, SLC35F5, SNRPB, MAGEB3, SNAI2, IL36G, OPA3, VGLL3, BBS10, EIF5, FCF1,
CCNE2, HTR2C, AMELX, MCF2L2, TGM1, MFAP4, DHFRP3, IL36RN, DOCK5, TH, DENR, B3GALNT1, NXT1, C5AR2, DDX21, APOBEC3C, CNGA1, LY6G6C, TEX13A, DHX15, PKLR, NTAQ1, S1PR5, KCNK10, PTPRZ1,
SMIM2, TAF1A, CRIP1, TFB2M, ZNF157, UNG, PRPH2, PCDH8, CHRNB4, PTH2R, EXOG, DENND2D, CASS4, SCN7A, SLC2A1, TMX1, SH3TC2, STON1, NGF, TTTY15, KCNA1, RBM26, CHMP3, GABRA3, MYO7B,
SOCS3, TRPC5, SNCG, ILF2, RBMXL2, TCF21, FAM13C, NIP7, ZNF749, RBL1, C1QBP, ACTR10, PROX1, ADAM17, BEND5, FGF5, SOX15, CYLC2, SPTLC1, SMYD2, QTRT2, SPATA31F2P, SPRYD7, PTPN13, CACNA1C,
NTRK1, IGFBP7, TSR1, TAF2, ANAPC10, MTMR7, PHF24, EIF2B3, ABCE1, COPS3, STAMBPL1, CDY1, ZNF410, OLAH, INSL3, MBTD1, LRRTM4, CFAP68, TBX4, CAV2, GNAT2, VWA1, OLFML3, CYSLTR1, POGLUT1,
C6orf15, GAS2, ABCA11P, AK2, NEUROG3, PDCD2, GLT8D2

Decreased expression (237):
HSP90B2P, ITGB5, PMEL, STK25, DNAH6, DCT, KATNIP, CAPN10, CD14, APOBEC1, BMX, AMBRA1, PAQR6, MCF2L, PLEKHM2, APBA2, PDK3, CBR1, BDH1, DGKD, PPP1R7, CFAP45, COBL, RIGI, SLC7A7,
FAM184A, TPCN1, TYR, DYNC2H1, ABCC5, KMT2A, FARP2, RRAGD, XAF1, ANKZF1, CCDC81, NUMA1, KIF1B, FUZ, CPVL, TNFSF10, FBRS, CEP350, CCR1, SIK3, ERCC6L, EPHA4, BASP1, GIGYF2, UCHL1,
PEX1, PUM1, NAXD, DNAI1, PNMA8A, CSNK1A1, ARHGEF5, TEKT2, PPFIBP2, SLC37A4, FUCA1, SEC31B, UBL3, SUPT5H, GMDS, NSUN5, LHPP, ABCB6, RNF19B, STX3, HDAC6, SCLY, FLT4, RIPK4, PAX8,
HERC5, ALX1, DNAH7, SOX4, AKAP9, EVL, TDRD7, PLCH1, CDH3, CENPF, SFRP1, HDLBP, MAFB, MS4A6A, ANKHD1, ZMIZ2, KIT, C2CD2L, WASF3, POU2F1, MAGED1, BCL7A, ATF7IP, LYST, ACVR2B,
FOXN2, WRN, CCR2, PTEN, SGSM3, CSF1R, CHD7, CD1C, IFIH1, PRR14, NLRP2, TBC1D1, CPSF1, DEAF1, NUP62, PARP12, SNPH, KHSRP, TELO2, SLC6A8, APOE, STX1A, MTMR14, CEP162, ADCY2,
HYDIN, RPS28, PSMD1, CREB3L2, SIDT2, PASK, NTS, HMGXB3, GPRC5C, RENBP, RPS6KA5, IRX5, ZNF862, WDR19, RAB26, CLCN7, TBC1D12, FGD6, CSPP1, KCNJ16, PBRM1, KIAA0930, LUZP4, SAMD9, RPGR,
CCP110, CHMP2A, ZDHHC11, ATP5F1D, SPTLC2, SLC45A2, DIP2C, USP18, MAP2K2, NCAN, ZHX2, SAMM50, ANKMY1, SYNE1, THEMIS2, PHF21A, PRCP, GM2A, IFIT3, SERHL2, SETX, BMP7, KIDINS220, CENPM, OMG,
NOP53, SLC37A1, DNAH9, PCNT, AIF1, ZNF467, TESK2, CCNO, PRKX, UBAC1, IFT122, NFRKB, SETD2, DHX8, NCF1C, CTNNBIP1, USP47, REEP2, SLC9A8, IK, DCLK1, PRG3, TAF6, OCA2, MCUB,
UNC93B1, DUOX2, MBNL2, CHD8, H2BC3, KLHL21, GLB1L2, MYL1, BUB1, TPD52, XPC, VCP, MNX1, DNAJC11, MGAT1, DOCK9, PARD3, UBE2S, SH2D1A, TMEM132A, HERC1, MYOD1, GATA2, ARHGEF6, C1orf115,
ATG2A, CRY2, REPIN1, PILRA, GPR137B, CAMK2B, IFT88, RPS27, AKAP13, GNG7, EFNB2, ZNF33B
